# CRCGN015_HEPG2_48H:G04

Organism: Homo sapiens
Source: Harmonizome dataset Carcinogenome Chemical Perturbation Carcinogenicity Signatures
Set type: small molecule perturbation
Association: gene-small molecule perturbation associations by differential expression of gene following small molecule perturbation
Measurement: gene expression by L1000 assay

4,4'-thiobis(6-tert-butyl-m-cresol) 100.97 um perturbation at 48 h in HEPG2 (Carcinogenome)

Increased expression (1000):
ICAM5 CELA2B JHY OR10H3 KRT83 AIPL1 MYO16 NPY4R2 SLC28A3 NALF1 DNAJC17 CHAC1 FRMPD4 RTL8A REM1 ARHGAP22 LDOC1 PIK3CA ZNF415 SEMA7A GPR63 CLDN7 AANAT PRSS16 DNAI4
KCNA1 VTCN1 PFKM CFAP69 LDAF1 CHST4 TAS2R1 S1PR2 ZNF154 ST3GAL5 IFNW1 UBE2L6 CRYBA4 OR3A3 ASIC2 PRKCE WNT7A CAMK1D ANKRD37 CCDC33 B3GALT5 TAS2R3 IL25 CDKL3 PDE1B
GPR15 SLC7A4 SLC2A4 ADAM30 CRYBA2 NMBR GFRA4 ARMCX4 FAM90A1 CDC50B TCP10L OR11A1 APOL5 FFAR3 ARHGEF9 GPR132 TRPC4 OPN1MW3 TMEM40 IQSEC2 MGAM2 CNGA1 ATRNL1 BZW2 KCNA10
A4GNT HCN4 KCNH1 GHR IL1RAPL2 TP73 GHSR NTNG2 HROB GJA3 ADGRF1 HHLA1 OR10J1 IL23A GHRH CEBPD SLC24A4 CALCR GFM1 KRT32 KLK1 GPRC5D DRD1 GCNT4 INPP4B
PITX3 PNLIPRP1 OR7A10 ST7L CLDN14 TAAR5 PRDM9 FSHR EGF ZNG1A CA7 CACNG2 INSL5 CDH9 NYX OTOR NEK11 ZBTB3 PSORS1C1 OR2H1 OPRD1 ATOH1 PTPRN NFKBIL1 ACVRL1
CHD6 SLC9A3 EXOC6B ZNF221 OCM2 H2AP MSI1 NXPH4 GPR75 HTR6 OR1G1 AMHR2 CEP41 GUCY2F VENTX NPHP1 TRIM13 ZNF215 SLC15A3 ADCYAP1R1 GRPR GRM5 CABP1 CHRNG TULP2
LDHB CRYBB1 NXPH3 PDZD7 ADRA2B FSCN2 KCNQ4 STYK1 KIF26B SPINT1 NEUROG3 PDE12 TEF GRIN2B GIPR NPBWR2 FGF23 CASS4 HOXC5 CHRM5 PHEX RASAL1 LFNG KCNC4 EFNA2
OR1E1 GPR162 FAABTP PRH1-TAS2R14 IL12RB1 IFT56 HESX1 ATP8B3 SLC34A1 PDHA2 PNMA3 MYO3A DRD5 CACNG3 SRI PTPN7 TSKS PRKG1 EDN1 IL1B TAS2R4 RPS6KA6 USP29 KIF24 ADAM29
AP3M2 MIMS2 MOB3B POU3F3 HSPB3 CYSLTR2 SORCS3 SSBP2 PLCH2 TMEM143 PRSS50 AP4M1 CRYGA KRTAP2-3 CINP B3GALT2 MEAK7 NDUFAF5 DNAH2 CCDC71 UNC5C ZNF175 PCDHGA11 UPK1A SARM1
CCT8L2 TREH KIAA0319 DUSP21 TAS2R13 DNAJB5 GJA5 OR2J3 SCN4A OR2W1 PDE6B THRB PRAMEF13 MOCS1 FUT1 SHCBP1L WRNIP1 IQSEC3 MYF5 NPVF OR12D3 EMX1 KLK5 NHERF4 EFNB3
CEP15 ZPBP MMP23B GJA9 TAS2R16 SCN3B PREX2 GRM7 EMILIN2 CAB39L H2BC17 ALX3 ZFPM2 S1PR5 LRTM1 PPIL6 GNA15 PKDREJ TAS2R7 KISS1 ZNF701 DOC2B TMEM8B ZNF250 NRDE2
PAX4 LOC128966586 LGALS13 MLNR INSRR PCDHB8 FABP6 KCNJ1 TRHR TNNT1 RUFY1 BTBD8 SSTR3 TMPRSS6 IFNA1 H2BC15 DOT1L PRKCG TDRKH OTUD7B CDCP1 OR2B2 SH3TC2 PRRG2 SERPINI2
RNF17 JMJD4 RLN2 KCNB2 RARG RAB40A RIMBP2 KCNB1 ARMCX5-GPRASP2 OR3A2 GNAT1 PMFBP1 ADAM21 POM121L2 MAGEC3 MOGAT3 CABP2 AVPR2 ENTREP2 TERT IMPG1 PITPNM3 GJB5 KLK15 RHBDL1
ZNHIT2 TSNAXIP1 CHRM4 KIR2DS2 CD300C LRRC49 TLL2 NECAB2 MAPK11 PLA2G2F GABRA4 APOBR BEST2 CLDN8 LARP6 TYW2 LINC02210-CRHR1 DOC2A GDAP2 RPL39L EFR3B SLC18A1 ARL4C XCR1 DPF1
ANO2 ACTN3 RRH GNAT2 PHF13 CRELD2 DRD2 H4C7 MCHR1 ANKS1B WNT2 PCDHA3 BMP10 COLEC10 MROH7 SEC14L5 MROH9 POU6F2 CAPN11 RFX3 ACR NCR1 NHERF2 MUC1 SLITRK2
ADAMTS12 NPR1 INS GPR27 ZDHHC13 MMP27 OR1D2 BRSK2 CIBAR1 ASXL3 AK5 HOXB1 FRMD1 GRIK4 SLC6A5 CHRM2 PRRG3 CIAO3 USH2A SHOX PIBF1 KCNE1 OR3A1 C5AR2 LINC02854
PCDHA6 KCNK13 SSTR4 B3GALT1 WNT6 PRDM12 GK2 SLC1A7 NIPSNAP3B GPR68 KIR3DL1 AMPD1 NKX2-5 HSD17B1 DGKB HPCAL4 CACNA1C CSN1S1 BICDL1 DNAH17 TMEM265 IFT27 VPS50 CDH20 SPATA17
BRME1 MTNR1A CYP2A13 DNAI1 P2RX3 ZNF350 COL19A1 TAF5L VAV1 DENND2D SPIN2A HOXB8 JPH3 CFAP43 MS4A2 HTR1E PAQR5 CRHR2 UNC13A AKAP5 H2BC3 TMEM223 KCNJ5 GRK4 DUSP4
FNDC8 LBX1 NTSR1 OR1A2 CCDC87 GAGE1 SIGLEC8 PSENEN OR5I1 CCL7 FEZF2 EMC10 ONECUT1 RFX1 GEMIN8 PLSCR2 ITGA8 SPATA7 TBX6 CNKSR2 VGLL1 SIGLEC6 TRIM11 PCDHGB5 PGM5
RBPJL RASA2 HTR3B SYP TRPV5 OVOL2 BTG4 AGPAT4 NTN1 ABCA4 MPIG6B HSFX2 TPSD1 SLC30A4 TTC22 STXBP5L ASIC4 ARPIN-AP3S2 KREMEN2 NXF3 TBCEL CRYBG2 CLDN17 NRGN EPS8L1
TRHDE IAPP GRIN2A S100A5 ADAMTS8 ZFP2 DTX2 ZNF343 PCDHA10 AGTR2 WNT2B CAMKV PRLH DLGAP2 MUC3B MTMR10 SLFN12 RAB43 RECK RASL11B ARL15 HTR1D MAGEL2 AKT3 ZNF354A
TEX13A ARL4D FGF22 RBP3 SLC27A6 CARD14 SOX1 H3-4 LIN37 PRMT8 BEGAIN SPAM1 SLC22A14 CCRL2 PROP1 CFAP45 PDYN KCNE2 SIGLEC9 GALNT8 ZNF93 NGF IFT54 PRSS23 CAPN9
PAPOLB GATA1 BFSP2 OR10H2 OVOL3 DNAH6 OR2C1 MC5R H2BC11 CPLANE2 RSPH14 B3GNT4 SIRT4 MC3R SYNPO2 SCN2A PRKAR2B NR5A1 MSH4 TTC23 CAPN1 OR2F1 KCND1 CACNB3 ZNF157
MLLT1 ZNF225 GABRG3 PAX7 SSTR2 TSSK1B HOXD11 TAF1A UCP1 BRS3 ZNF214 RAD21L1 ZNF35 PTGDR2 GRM2 HAPLN2 ST6GALNAC5 ST8SIA3 SDK2 ADGRB2 IRF6 GRIK3 ZKSCAN4 MILR1 PTPRT
AJAP1 MRM1 ASCL3 PEX5L SLC18A3 AMIGO2 BCO1 AVPR1A DIPK2B CCDC177 SLC22A2 GJA8 PTGIR SPINT2 ARHGEF4 IER5 GRAMD1C MC2R ZNF613 GPR21 PARP11 IL12A GUCY2D IL22 ADCY10
FKBPL SCRN3 TULP1 SYN2 ZNF682 ADAM18 BMP15 MYO15A GPR25 SEPTIN5 RRAS ADAM11 SPATA6L RAB25 KIR2DS4 GUCA2B TREM2 CASR HCRTR1 EFNA5 DYRK4 OVOL1 ADRA1B KCNQ3 DRP2
FKBP6 CAMK1G TRIM49B PRR15L GTPBP10 DNAJC28 KIF25 SLCO3A1 TEX12 NEB HDAC9 GPR173 OR1D4 TM6SF1 ACTL6B NSUN7 PBOV1 ZNF671 LRRK1 MYH15 CA5B HDHD5 TRIM49D2 OMP IFNA5
ADCYAP1 INA MYBPH ZNF585B FOXD3 CHRNB4 VN1R1 GCG TNFAIP8L2-SCNM1 CD200R1 CD101 SPICE1 ARHGEF38 CELA2A CFAP46 PRDM14 AGAP2 HTR1B OR2F2 TLN2 FOLR3 RFPL3 TREML2 DIAPH3 SLC5A2
CALHM2 PLEKHH3 CSDC2 GNGT2 COQ8B KLK14 RFPL1 ZNF507 SLIT3 FGF5 CHRNA6 CNGB1 NOVA2 PSPN PEX7 MYH4 LOC102725023 BNC1 TIGD6 ETV7 CRYGB PHKG2 PTGS2 GPRIN1 RPUSD2
ALLC ZNF34 AGK TRAIP GPR32 IFNA16 GPR50 AIFM2 ZSCAN9 TFDP2 RXFP3 BTNL2 MED9 STEEP1 TFPT CALB2 HRH4 ADAMTSL4 OPN1SW RHEX TSPAN2 FAM135A RNF25 PPOX HES2
SCN3A CYP11B2 CACNA1E CDK3 TBX5 ZNF141 RAC2 BDKRB2 CACNA1F GPR85 CSF1 PTGS1 PPIAL4H ZNF550 TACR3 NOX3 CDH8 PAX1 KCNJ4 CDY1 SLC39A2 VPS35L ETV2 FLNC ELMO3
CHRND ADAM15 CALML3 CUZD1 EML2 GTF2IRD2B SLC9A2 GUCA1B PILRA PDE4A ZNF500 HILPDA TRNAU1AP TTC9 DAGLA ADTRP HUNK RASL10A PRICKLE3 DNALI1 FGF3 IFNA8 HRK TPH1 XDH
GPATCH2L PDE6A PGP TSC22D3 FAT2 SCRT1 OR2J2 TBX4 KIR2DL4 TSBP1 SLC8A2 PGBD5 E4F1 GOLGA6B FRMPD1 SLC22A13 PNLIPRP2 LYZL6 ATXN3L CHRNA1 CCDC134 ZNF254 PRSS22 DGKI PDE6H
PRKAG2 ELOA2 CYP11B1 SLC5A4 POU3F4 PIK3R5 IFNA21 GJB4 SPINT4 NCR3 MSR1 DLGAP1 KIAA0408 CAMK4 ADRA1A CETN1 CHRNA4 KRT35 FAM246A XRCC3 HIC1 LAMB4 NTRK1 CLXN RAPGEF3
CLEC5A ZNF749 RNF186 ADAMTS20 SPEF1 EHF BRDT DUSP28 ALOXE3 CHD9NB THEMIS2 GLRA1 KCNJ14 BAD NCS1 CLBA1 TUT1 ARMC7 ZNF816 HOXD13 ZNF287 IL1A TEX15 PTTG2 FGF16
KERA NIT1 P4HTM TNFRSF11A TRAPPC14 FAM204A IFNA10 SPI1 PPM1E CMAS SACK1E FAAP24 ABHD8 B3GALT4 GPR176 DRD3 NEUROG2 GHRHR ZNF239 PTK6 IFT140 RORC SCN8A CCKAR SATB1
PTK2B FAAP20 FOXB1 NMUR1 ADAM2 GABRA3 CYP17A1 NPFFR1 PLA2G2E ZNF80 RUSC2 GSC2 CD22 EPN3 GPC5 CHST5 LEFTY1 ADRB1 ADCY2 ZNF234 EPHB1 ZNF257 KIAA1614 TAB1 LOC122526780
DDO HTRA1 LTC4S SH2D3C FICD FAM153A GLRA3 BSN ST8SIA2 ATP2B3 KNL1 CABP5 ACTL8 KCTD12 RAD54B EFHC2 PDE9A CRX SPATA31A3 TAS2R10 CNTNAP3B ZNF81 AQP8 ETV3 KRTAP9-9
PYHIN1 DGKQ ZNF780B TAGLN3 KRTAP5-3 DNAH9 CDKL1 TFAP2A PCDHGA10 PCLO SLC25A30 EGR4 BBS9 PARD6A SCN10A RNF122 PCDH11X N4BP3 MAGEB1 CCIN RAVER2 KCNQ2 TUSC3 MSTN TNFSF8
GNRHR ADGB CCDC121 NACAD ERBB4 SYT13 GABRP UGT1A8 NTN3 ALDH3B2 KCNH6 BAK1 FBXL7 RSPH6A FMNL3 NOS1AP GNGT1 MMP24 CYB5R5 GLP2R LCOR CD86 DCC SH3BP5 KDM4D

Decreased expression (1000):
RPS4Y1, ALDH1A1, RHOB, A2M, S100P, ANXA5, APOH, SKIC2, ETFB, ITIH2, AHSG, HMGA2, OXA1L, APOA2, PLIN2, APOB, AMBP, CEBPA, HPD, NFIL3, APOA1, SEC23A, LYZ, RPS6KA3, SERPINC1,
APOC3, MCUR1, PPP2R3C, AKT1, IL17RB, PYCR1, MAP4K4, HLF, TARBP1, APOC1, SERPIND1, IST1, ODAM, GPC3, AGMAT, DDX5, ASPSCR1, CTNNAL1, ABCC2, FBXO7, TRAM2, PECR, C5, CPB2, ORM2,
CHMP4B, RNF220, CHPT1, RPN2, YTHDC1, UBP1, ORM1, SCAND1, AKIRIN1, IGFBP1, EML4, COMMD3-BMI1, SPHK1, RNASE7, PCBD1, ID2, IGF2R, MTTP, B4GAT1, EHBP1, CTSH, COL9A3, RSAD1, GMDS, SESN1,
NCOA4, CD320, ATG9A, MBNL3, PROM1, HERPUD1, ARGLU1, GDF15, ZDHHC6, SULT1A2, ABCE1, MGST2, CASP7, CLTC, NPIPB5, GALE, RPL36AL, TXNDC5, PROS1, PRPSAP1, ZBTB35, CRLF1, IQGAP2, SCAF8, PHKB,
CNDP2, NCK2, APOE, CRYZ, SH3BP4, RELN, IBTK, PEBP1, MTPAP, DYNC1H1, CLPX, SEC31A, PIEZO2, SUPT16H, SRP54, VAT1, CSK, RBP4, POLR2B, LYRM1, FKBP3, SEC16A, YTHDF2, TM9SF2, SLC19A2,
YME1L1, PSMG1, ANP32B, SNX5, ANKRD17, NEDD8, APOM, YIF1A, FASTKD5, TXLNA, KIF5B, TFB1M, ARL5A, MRPL19, RBM6, A1CF, NUBPL, STK25, ASXL1, ACIN1, IPO4, ANKRD10, PUM2, KDM3A, PARP4,
TRPC4AP, SERINC1, VIL1, PTCD3, MARCHF7, NNT, SERPINA7, PLOD1, NEMF, SAA4, ACY1, MCM3, PSMB1, AFG3L2, TBP, SSUH2, PLOD3, TAF11, SEC61B, CCNA2, ASCC3, NPR2, FGG, FTL, FBF1,
NR0B2, MEX3C, VPS54, GMPPA, SLC35B1, USP8, ANAPC1, CSE1L, STOM, SSR1, SLC25A13, WDR12, ASGR1, KRT10, KPNA3, NAP1L4, KIF1B, RBM10, COPB1, LRPPRC, HNRNPR, KIF20A, FOXRED2, EZH2, SNX24,
UQCC1, FABP1, ABCG5, SIAH2, CNNM3, PIPOX, TIMM13, DHRS2, CAPN7, CHKA, CTSA, ASGR2, RBM14-RBM4, CDK4, BZW1, ABCB6, SCFD1, LBR, HACD2, TPX2, CEBPZ, INPP5A, TBC1D4, HSP90AA1, PM20D1,
ASDURF, NAE1, NHERF1, SDR39U1, CPVL, MRPS2, GRSF1, PPM1D, P4HB, MAGED1, PYGL, OGFOD1, PIK3R4, GALNT2, FGA, RPRD2, PRDX1, LCAT, HSPA5, MAPK6, ZMYND11, SRSF2, UFM1, TMEM185B, PPID,
CNPY2, COCH, RNASE4, SLC39A6, SLC41A3, PLK1, UCKL1, SLC20A1, B2M, SMG8, SLC35D2, OSBPL9, RBM39, C4BPB, ZMPSTE24, GOLPH3, HSPE1, SLC27A2, CHSY1, EIF1AY, C1GALT1, SLC17A9, ACTG1, RBBP6, CFI,
MSX1, BLVRA, YRDC, PSMA3, CST3, SPATA20, BCLAF1, PNN, CEMIP2, ARFGAP2, HDLBP, TLE1, GGNBP2, BST2, TGFBR2, LYSET, TM9SF1, CCT6A, URM1, GALNT1, TMX1, LANCL1, TBCB, CMTR1, FAM8A1,
REV3L, TERF2IP, CNRIP1, CYP1A1, STAM, ATP1B1, LASP1, CRYL1, SEC24A, MRPL46, C2CD5, CLOCK, SMPD4, ZC3H7A, ENOPH1, SLC16A6, CASC3, ATP7B, PGC, ERLIN1, XPO1, EAPP, CYP27A1, GAA, CAPNS1,
JARID2, AUH, SCML1, YTHDF1, RTRAF, ZMAT3, THAP11, HNRNPDL, MED17, CD164, UQCRH, DUS1L, HNRNPK, ALG8, ATMIN, ATP6V1G1, NELFCD, CMC2, MTG1, USF2, NIPSNAP1, PPP1R8, PPM1H, STX16, PIK3C2A,
SNF8, RPS27L, VCP, MICU2, KLC1, SULT2A1, KDM5D, MPZL1, GK, ACTN4, PFAS, IDE, FAM53C, ZNF556, ALDH18A1, TIA1, ABCF3, MXRA8, F5, IARS2, P3H1, PMPCA, BMS1, RPS15A, WDR6,
TXNDC9, TUBG1, CRY1, GCSH, YTHDF3, EIF3I, RPS27, MAGED4B, HDAC1, STAT3, NCOA6, LUC7L3, EPB41L2, FGB, MTIF2, ISCA1, FGL1, SLC22A3, ASF1A, TJP2, SAC3D1, TENT5A, NOL7, APMAP, RPL27A,
RPS13, TMEM135, GAS2, NFS1, IGF2BP2, STAU1, GPBP1L1, MAP3K4, GIGYF2, CIDEB, LGR4, MZT2B, SERPINA3, SERBP1, AAR2, SLC47A1, ELL2, PABPN1, FAM168B, ATP6V0E2, SMIM10L1, SERPINF1, QDPR, PIGG, GOLGA8A,
SREK1, PRMT5, GPATCH8, ITIH3, ACSS3, CORO1C, CTDSP1, DDX46, ENTR1, UNKL, GGH, SRSF3, YAP1, PPP2CA, TTC31, PMF1-BGLAP, VOPP1, RPS27A, ANP32E, CXADR, DAZAP1, SEPHS2, ZBED1, RANBP2, QPRT,
DNAJC9, NDRG3, PRCP, MTO1, SLC43A1, FXN, UGGT1, TFPI, RBM28, DUSP9, PHB1, EIF3B, MUL1, EXOSC8, RETSAT, SS18L1, MEMO1, CCT7, ANG, UTP20, CRK, CPNE1, TGOLN2, SKIC3, BAG6,
DEK, SLC5A6, DONSON, SOAT2, TRIP12, ELOVL2, GOLGA4, RAB4A, ARL6IP1, MPHOSPH10, XPO6, TGFBI, SACS, NDUFS1, PRPF8, HEATR3, ATP13A1, SLCO2B1, DPM1, CTR9, POLA1, HSPD1, DKK1, TRIM28, SLC25A2,
HADHB, PCK2, HNRNPA2B1, SF3B1, RANBP9, UBE4A, SPTBN1, JPT1, SEMA3B, SUMF2, SLC39A14, SIGMAR1, PSMB5, MTMR4, SUB1, PARN, MRPL23, BLTP3B, VDAC1, DENND5A, LIN7C, ATP5PD, WAC, DNAJC5, DDX3Y,
USP1, ITPRID2, COX5A, NELFB, TOR1AIP2, FNBP4, DHTKD1, BAG2, UCK2, NIP7, WDR43, SLC2A8, GLB1, TMEM131, NOLC1, HLA-A, NAA35, ZNF189, ABCB1, EPRS1, COX15, TTC38, DDOST, SLIRP, MAP4K3,
ETNK1, LRP5, MZT2A, AXIN1, SF3A1, CEP43, EIF5B, WDR33, XPC, MRPS16, ECI2, MAN1A1, LAIR2, ABCB4, AKR1D1, GUF1, GCFC2, CDK6, BTBD3, PTDSS1, DCPH1, U2SURP, PCYT2, HAPSTR1, BHMT2,
TUBB4B, AKAP8, RAB5IF, PLAGL2, SLC7A6, TESC, PJA2, SEC61A1, SPG7, SPOP, VKORC1, APPL2, PHF10, ECHDC1, POTEF, BIRC2, EIF4G1, CCDC85C, VPS4A, ANAPC5, RPS6KB1, SPTLC1, CD99, SNX6, CDR2,
EDF1, UQCR10, SEC13, ITCH, SMYD2, MCM10, DDB2, TSPYL4, GJB1, GLT8D1, ARFGAP1, C3, CCT3, ISCU, MTUS1, CCL20, CDCA4, GTF3C3, TRIM26, MATN3, ETV4, TAF9, PDF, DDX56, ZC3H15,
EMC8, NSMF, ARFGEF2, PPP1R2, NQO2, UPF3A, BUD23, LRRC20, F7, ADI1, NCBP3, BECN1, MAP2K3, SFPQ, DCXR, RPS26, YWHAB, CSTF1, ADGRA3, IDI1, SLC38A10, COQ10B, SH3D19, DCTD, RPS3A,
HNRNPD, LAMP2, UGT2B28, KAT7, PPP1CA, ATP5MC1, MBL2, XYLT2, PRC1, SHOC2, LARS1, ECHS1, SAE1, NUP54, TMED7, MARCKSL1, CLCN5, ACSL1, IMPA1, MRPS7, PRMT3, STAMBP, TOR1AIP1, HACD3, PTPRG,
KPNA2, ATP5F1E, STX17, CHD1, LANCL2, PCBP4, RMDN1, TOMM6, MTDH, WWP1, PRP4K, PMP2, CTSC, UBC, PSMD1, THAP12, PRKCZ, NEK9, UBIAD1, CDPF1, ATP5F1A, CCDC59, CDK7, NACC2, HNRNPC,
SERPINA10, VPS35, PAIP1, TF, GCH1, PPP6C, KARS1, CDIPT, MPC1, PTBP1, AGPS, BCL7B, PRPF39, NARS2, RBM25, ESF1, KDM1A, DNMT3B, PSME2, PCYOX1, MCFD2, UBA1, TOP2B, TGFBR3, POGLUT1,
SRPRB, UAP1L1, UBE4B, TRIAP1, TMEM267, CDKN3, RPL9, EIF5, TIGAR, IKZF5, PON2, MTCH2, ASAH1, PDZD8, NCSTN, RPL32, RNF114, CMPK1, IARS1, TUBD1, MAGT1, MED23, WAPL, MMP24-AS1-EDEM2, INPP5F,
GLG1, EIF4E, PLCG1, PLEKHB1, UQCRC2, LRRFIP1, KIN, RABGGTB, RETREG3, VDAC2, GRB14, PEG3, RPL21, NCBP2, C4A, G3BP2, GLRX, MRPS30, LIPC, CAPZB, ANPEP, LOC128125822, CPPED1, MAP1LC3B, ARHGAP12,
NUP98, PLAC8, SLC35H1, IER3, USP7, DMAC2, SNRPC, MBIP, NPC1, TSPAN14, XRCC5, MTR, MLEC, PDZK1, TMEM123, DDX19A, FLVCR2, RPS12, VTN, HP1BP3, RPL39, NDUFB1, PIGF, ZBTB24, RNF144A,
PHB2, ATP1B3, TNFRSF10B, NETO2, COASY, ORC6, CAPRIN2, AIMP1, IGF2, CDC123, EIF4EBP3, HNMT, ZDHHC7, HNRNPM, MARF1, CHUK, NUP43, TSPYL1, GRID1, RMND1, RETREG2, UBB, PCMTD2, SLC30A10, TRIM44,
ASXL2, PTTG1IP, PHACTR2, PCNA, PPIG, TBCA, GOT2, SECISBP2, PIP4K2A, CYB5R3, TARS1, SIRAL2, TSPAN3, DOLK, PPP2R2A, SIAH1, THOC2, ZNF593, MCM5, ENDOG, PDE3B, RCC1L, GRB2, HSDL2, GLRX5,
TTC28, CTCF, POGLUT2, TSR1, NAGPA, EMC6, CYTH1, MED24, RPS6KC1, CTPS1, PSMD12, SMPDL3A, EIF3CL, MED4, RPL23A, REV1, DDX1, DDTL, EEF1A1, EIF4B, ZNF587, SON, SIX1, CBX3, WDR1,
TMEM33, CGGBP1, ZBTB11, EHHADH, SRRM1, PIR, SRSF9, RPL41, SF3B5, UTP3, SOAT1, RBFA, CDCA3, ELOA, WDR82, SRSF6, DEXI, LARP1, SECISBP2L, PTGDS, EIF4H, SETD5, RPS8, MAPKAP1, TPT1,
DDB1, PSME1, FAM169A, RPS10, CLTA, ZCCHC8, DARS1, RALGAPB, TMEM87A, COMMD3, TASOR2, CPNE2, RPS23, CTSB, KIF14, SEH1L, PEPD, RBM4, SERINC5, MAT1A, MRPL3, REST, TRAPPC8, GSTT1, MRFAP1L1,
BICD2, LARP4, PNPO, LOX, OS9, RGN, DLGAP5, SENP2, ZNF518A, TCERG1, PANK2, DDX18, RPS29, GOLGA6L9, LRBA, ANKRD40, PAICS, SHCBP1, EWSR1, KIF3B, IP6K2, SP3, UBL3, BLMH, BCAS3,
ATP13A2, DHRS4, HSD17B7, RCBTB1, PHOSPHO2-KLHL23, NT5C2, NUP160, S100B, MAPK1IP1L, MCF2L, DUSP14, RPL7, FOXK2, GSPT1, FLNA, TMT1A, DHRS11, RPL11, KANSL1, CKLF-CMTM1, JMJD1C, IMPA2, RAP1GAP, AREL1, ENTPD6,
GMPR2, TMEM50A, MRPS18B, ZNF443, TACC3, LIN7A, KMT5B, ATIC, RNF103, ATP1A4, AURKA, CKAP5, SLC30A1, GCNT1, PRKAB2, CYP20A1, SLC25A46, RPS18, DSN1, GNA11, KDSR, ACSL3, TMEM214, TOP2A, TUBB2A
